Organism: Homo sapiens
Source: CM4AI KOLF21J CRISPRi Gene Perturbation Atlas, Harmonizome

Up-regulated genes (222):
LGALS14, ROM1, PRAP1, CSTA, PRELID1, KHDC1L, CALU, HEPACAM2, PHLPP2, CERS6, SLC7A9, TEKT2, THTPA, P2RY13, DLK2, SERPINA10, HES3, GLT6D1, DDX53, ISLR, PBLD, F2RL3, CCDC190, TBX3, PRSS21,
GUCY2D, KLLN, MIP, OPRL1, ANAPC10, LBHD2, MYO16, EDN2, CPLX3, H4C6, UCP3, PHF3, MYL4, LMOD2, CACNA1E, H2AC1, KBTBD11, KIF2B, ACP5, IL11, KRTAP5-5, CYP4F8, CBLIF, FOSB, CRYGA,
HSPB6, GJB3, PRPS1, CHURC1, TNFSF13B, LRRC25, DDTL, GBX2, GRIN1, LRRC72, RNF224, MYH6, FRG2C, FBXO47, LRRC56, SCGB1A1, LGSN, POLR2A, SGCA, ZNF800, CITED1, UBIAD1, GPR26, MAPKAP1, FAM229A,
ASB8, LRIT3, EMP1, TLR8, MAF1, TBX15, FIMP1, SLC22A25, GFRAL, CLRN1, PSKH2, NLRP9, TRIM50, SLC52A1, RANBP3L, TWIST1, BCAP29, TAS2R3, MTNR1B, FN1, APOA2, DMTN, OR2V2, DMRT1, A3GALT2,
TMPRSS7, GZMA, PPP1R2B, SKI, NAA11, KMT5B, STARD13, CELF4, SMIM30, RD3, TMEM39B, ART4, VWA7, ADAM7, PIP4K2A, MS4A13, RNF133, RPS3, ZC3H11D, AQP1, NRROS, LYZL1, ZNF92, NACA2, HAPLN2,
MSMP, C17orf75, LIPF, B4GALNT4, OPTC, PLAT, OR2AT4, MUC20, NPPB, SLC6A1, ZNF436, LYZ, PABIR3, PABPC1L2A, VMO1, C1QTNF9B, RBM22, DMGDH, PLEKHG7, TEKT5, ZNF2, SLAMF8, C5orf46, IPCEF1, WEE2,
HIGD2B, LAIR1, TRPV6, RARS2, FAM90A26, TP53I13, MCAT, PCDHGB4, KLF17, SFT2D3, NANOS3, IGFL2, GRXCR1, IL27, CFAP299, DSG1, CFAP210, PRDX2, RPL27A, NDUFS4, DEFB1, CHRNA7, PIH1D2, H2BC9, CYP3A4,
C9orf50, SLC46A2, FGF17, OR52H1, ADCY9, SPMIP2, FAM186A, CCDC71L, COX8C, FCMR, EXOC3L4, ACP4, RTL5, KCTD7, NLRP3, HCRTR2, IL22RA1, NPAS4, ZIC4, CFAP157, OLIG1, OR52E8, CYP1A2, IRAK3, AMBN,
SKOR2, ADGRA1, FAM180A, ANAPC2, TGM1, SELP, CHD6, AMH, SERPINA3, TMPRSS13, POTEI, TIGIT, SLC45A2, RAB1B, CCKAR, GOLGA8K, MLN, CD80, TREH, GOLGA8O, KLF2, GAD2

Silenced gene: ZNF691
